# RET knockdown 96h HA1E

Organism: Homo sapiens
Source: Enrichr library L1000 Kinase and GPCR Perturbations
Set type: genes differentially expressed after knockdown, knockout, mutation or overexpression of the named gene
Resource: https://clue.io/

Up-regulated or higher (300):
METTL4, CCDC70, PI4K2A, ADGRE3, ZNF764, TPT1, TAF4, EFR3B, CSTF2T, S1PR2, COX7A2, DHX34, CEACAM4, KCND2, SPP1, ACKR5, LCMT2, UNC5C, CNOT4, TARS2, NKAIN1, SSX5, C6orf15, ADGRE1, SUPT7L,
HSPA9, FAM32A, ZKSCAN5, PCDHA2, MRPS11, TBC1D1, OSBP, SUGP1, NOS2, EFNA2, IVD, NTHL1, PSMA6, HERC2P3, TBL1Y, ZNF180, ZNF493, TMCO6, APC, ZC2HC1C, TMEM208, MED9, STEEP1, TRIM27, ABCF2,
NAT10, CEP83, MIEF1, MTX2, LILRB4, FASTKD2, ATG5, VPS53, TGIF2, SNRK, CRYBB3, ZBTB40, MPP2, MAGEA6, LDHAL6B, BOK, KDM4D, PRKCE, ZNF304, KCNH4, GFRA2, CYP2R1, STX3, ZNF337, ZNF787,
HGC6.3, TRAP1, UBA1, POLRMT, MRM3, PAF1, MAP3K3, FOXL1, GLP2R, MAFK, LINC00837, PTPN6, SND1, CYB5B, FAM224A, ZNF135, MYL10, TBCD, RAP1GAP, LOC100131510, LAPTM4A, PKIA, SLC68A1, SREK1IP1, IKZF5,
CXCL2, AQR, VPS13A, HERC2, PDIA6, C2CD3, THAP12, ZNF177, POU6F1, NME6, FNDC8, ZNF335, CDC34, ADCY1, ZFR2, CXCR4, ID2, YY2, ACAD10, FAM106A, KLHL26, PSMB7, RFX1, CLP1, SMAD6,
ZNF696, LILRB5, IRGC, C6orf47, CDHR2, PCDHA5, ABHD8, CCDC28A, RPUSD2, PDGFB, PRDM8, NKX2-5, LIPA, MAFB, FSCN2, CCHCR1, RIF1, TMEM51, PDCD6, MEOX1, SNRNP200, GEMIN7, CIDEA, DKKL1, ZNRD2,
RBM19, CRYBA4, HSPBAP1, ZNF586, TUBGCP5, ZNF778, ABHD11, HP, TRAF6, ZNF614, PCNX1, VCX2, VPS37C, GCK, GNAI1, LIM2, CEP192, MGAT5, BAIAP3, NDUFA2, COX4I1, MTF2, MAU2, CEP131, GNL3L,
ZNF45, LOC100131532, ENTREP2, AFG2B, YPEL1, RALGPS1, RIMS2, DAXX, TMEM186, OTUD4, STMN3, EXOSC4, RPL18, HIC2, ZNF408, MCL1, SIGLEC8, DRICH1, GIPR, ASMTL-AS1, BIN3-IT1, AFF3, MTOR, STEAP1, TIAL1,
GJB5, INPP4A, TTLL5, KCNC2, CCDC93, YEATS4, SAP30L, MRPS22, CDK20, ZSCAN32, ID2B, RPS19, ACSBG2, TRIL, PCDHGA11, TBC1D22A, GMEB2, HOXD9, ATF7IP, KCNV2, HUS1, C2, LFNG, PRSS53, KIAA1549L,
TRH, RNF8, MTHFSD, LINC00115, TULP4, TRMT13, MYF5, KLF17P1, CNOT6, DNAJC16, H1-6, KCMF1, NR3C1, BRIX1, TBX4, ACTR5, ZNF8, ZFP37, ATP2B3, SLC24A1, LAS1L, SIAH1, ZKSCAN4, NNAT, IDE,
RBMXL2, NTN3, MRPS18C, ZNF576, CGGBP1, CEP15, BAZ2A, AVPR1A, H2AC4, GPR135, PTGER2, LOC284244, ZFP64, SMG8, NEU2, HK1, SIN3B, ATP4B, ETV1, LCOR, NEUROG3, LOC646934, ATXN2L, DDN, NRF1,
FOXO4, FETUB, RFPL3S, LOC100287483, TAOK2, PDHA1, FGF21, PHF21A, ZNF385D, LANCL2, KPNA6, IKZF1, RPL7, HBP1, VASH1, LOC441601, PAQR3, FGF23, CT62, OR2H2, PIK3C3, YY1, MVB12B, ZNF7, BMP8B

Down-regulated or lower (300):
ACADVL, ACRV1, ADAM19, ADAM8, ADAMTS8, AGFG2, AHSP, AIMP2, ALAS1, AMOT, ANGPTL8, ANK1, ANK2, ANXA11, AP1B1, APC2, APH1A, ARAP1, ARHGAP1, ARNT2, ASCL2, ATP2C1, ATP5MC2, AVPR1B, AVPR2,
BARX2, BCL3, BFSP2, BRCC3, BST1, BTF3, CAPZB, CCN6, CDON, CEP104, CFLAR, CFTR, CHAT, CHRDL1, CHRNE, CLDN11, CNNM1, COL13A1, COQ3, CPN1, CREB3, CRYGC, CSDE1, CTDSPL, CYB5R3,
CZIB, DDAH1, DESI1, DHFR, DIO3, DISC1, DKFZP434A062, DNAH2, DNAJA3, DNAJB12, DNASE2B, DNM1, DNPEP, DOCK5, DUS2, EDN1, EEF2KMT, EHD2, EPHA7, EPHX3, EPYC, ERAP1, F2RL2, FAM149A, FAM186A,
FAM66D, FDPS, FGF6, FLJ11710, FLOT1, FOXI1, FRK, FSHR, GADD45G, GARS1, GLYAT, GNAT3, GOLIM4, GP6, GPAA1, GPR107, GRK2, GSTT4, GUCA1B, H4C4, H6PD, HCFC1R1, HCRT, HFE, HIF1A,
HOXC5, HOXD13, HSD17B4, HYI, ICA1, IGFBP7, IGHG1, IKBKB, IKZF2, INSR, INTS15, IQSEC3, ITGB1BP1, JMJD7, JPH3, JPT2, KAT6A, KAT8, KCNA2, KCNF1, KCNK13, KIAA0513, KIR3DX1, KLF15, KMT2D,
KRT4, KRTAP5-8, KRTAP5-9, LDAF1, LEPROT, LGALS9, LIMK1, LIMS1, LINC00474, LMF2, LRCH4, LRP1, LRRC75B, LYZL6, MAP3K20, MBNL1, MCM3AP-AS1, MMP27, MMS19, MPST, MPZ, MSH4, MTHFR, MTSS2, NAGLU,
NCLN, NCR1, NHERF2, NIN, NKAPD1, NRTN, NUBP2, OCRL, ODAD2, ONECUT1, OPRM1, OR12D2, OR52A1, OR5I1, OSGIN2, PACS2, PARD6B, PART1, PCNP, PDE6A, PDLIM4, PDLIM7, PDXK, PFDN1, PFN1,
PHF24, PHLDB1, PIGZ, PIK3R2, PIK3R5, PKD2L2, PKP3, PLA2G3, POGK, POLA2, POLR2C, POM121, POMGNT1, POPDC2, PPARA, PPIL2, PPP1R2, PRO2012, PRODH2, PRPH2, PRRG3, PSMD2, PSME3IP1, PTPN18, PTPRA,
PXDN, RAB3GAP2, RARB, RASAL2, RASSF7, RCAN3, REEP2, RGR, RGS11, RHOD, RHOQ, RHOT2, RNF185, RNH1, RPL30, RPS29, RPS3A, RPS4Y1, RPS6, RRN3P1, RTCB, RTN4, RUFY3, RWDD2B, S100G,
S1PR4, SATB1, SCGB2A1, SCIN, SCN11A, SCN7A, SCNN1D, SCUBE3, SDHAP1, SERPINB13, SFRP5, SGCD, SH3PXD2A, SH3YL1, SHARPIN, SIK2, SIRT6, SKIC3, SLC15A1, SLC2A6, SLC30A5, SLC34A1, SLC39A4, SLC39A8, SLC52A2,
SLC5A2, SLC6A20, SMAD9, SMO, SNX15, SOX30, SPARC, SREBF2, SSTR1, ST7L, STAG3L4, STUB1, TAAR2, TAAR5, TAFAZZIN, TAS2R7, TCF20, TCL6, TEAD3, TERF2IP, TGFB1, TGFBI, TIMM8A, TINF2, TK1,
TMCO1, TMEM222, TNFRSF12A, TNK2, TOLLIP, TP53BP2, TPMT, TPT1P8, TRA2B, TRAPPC12, TTC12, TXNRD2, ULK4, WDTC1, XPNPEP3, ZBTB7C, ZIC1, ZNF185, ZNF219, ZNF221, ZNF24, ZNF280B, ZNF287, ZNF358, ZNF835
